# BRD-K47995281

Organism: Homo sapiens
Source: Harmonizome dataset LINCS L1000 CMAP Chemical Perturbation Consensus Signatures
Set type: small molecule perturbation
Association: gene-small molecule associations by differential expression of gene following small molecule perturbation
Measurement: gene expression by L1000 assay

Increased expression (275):
KLKB1, TXNL4B, MEST, SERPIND1, ARHGAP25, OTC, FCN2, RIOK2, ITM2C, TERF2IP, EMILIN1, AGXT, PON1, TES, NRG1, FETUB, AVPR2, MAT1A, G6PC1, HAO1, RDH16, A1CF, PRR15L, ITIH1, NR5A2,
CPB2, SERPING1, CYP2C8, SLCO1B1, GTF2A1, F13B, COL6A2, GRHPR, F10, TFR2, C8B, NTRK1, TFAP2A, MBL2, ADH1A, SUPT4H1, SLC2A2, CYP2C9, SLC22A1, FXYD1, KCNH2, RASIP1, ISL1, CFHR5, GFOD1,
ACTR6, ALAS1, ABCG5, HPR, GS1-600G8.3, CNGA1, SDC3, ZNF549, SERPINB7, COL1A2, PKD1, POU1F1, UTP6, TAF12, HGF, SERPINA4, IK, SNAP29, C8G, CYP3A4, C6, FUT1, CYP3A7, CETP, KHK,
UGT2B15, CCDC15, ATP8A2, CRELD1, SLC25A20, EIF2B1, ABHD10, ATG3, SDS, HSD17B6, HTR2C, C8A, GSTA1, BAAT, AUNIP, CD5L, POLR3B, GABRA2, LPA, ERBB3, CADM3, APCS, CDC6, CAPZB, SAGE1,
ATP5IF1, UGT2B4, CYP4A11, CPN2, MYH8, SRPK3, KRT34, CTAGE11P, SLC4A1AP, DYSF, IFT20, ADH6, KLHDC10, ACTN3, PRKACA, DNASE1L3, SLC8A1, CRABP1, TTN, ATP5F1B, SLC38A4, DLX2, AP4E1, MTO1, NEK2,
FABP1, MED20, CEP104, KCNK2, ASB4, DIO1, HK3, GPR63, ZNF695, AFM, SERPINA7, ANGPTL3, SPINK2, ZGPAT, SECTM1, NBR1, GLT8D2, SRY, HSPB3, F9, SMTN, ORM1, RIPOR2, NECAP2, GYS2,
JPH2, PLG, SPP2, KLHL11, AMBP, PDIA3, POLB, ITIH3, ACHE, AKR1C4, DHX16, TENT5C, SENP5, CDC25C, DLK1, GALNS, CDH1, KNG1, H1-2, AADAC, SULT2A1, SERPINC1, LILRB5, RPUSD2, KLHL41,
PEG3, GRIN2C, CDH13, CXCL9, PPP2R5B, ADGRA2, FCMR, CYP3A43, OPN1SW, NAGK, ITIH4, BSDC1, NDST4, CDH7, NVL, COL6A3, RMND5A, GSTA3, COL3A1, NGFR, SCGB1D2, GPR88, SERPINF1, MAST1, ZNF10,
SIGLEC6, IFNA14, KIRREL1, CLTCL1, ADCYAP1, GCK, KIFC1, OR2J2, ASGR2, CXCR5, MYBPC2, NEB, CLN5, PPP6R3, TMPO, CLEC4M, GCKR, LECT2, NR1I3, SERPINA6, GGCX, FYB1, FOXL2, CD300C, OLFML1,
DOK2, VAMP1, CACNA1C, FTCD, RNF41, COL6A1, LARP4, HAX1, GPR176, PRODH, MYH3, CERT1, CFHR2, CPNE6, XCR1, MMP20, F2RL3, GOT1, PON3, AMELX, GNRHR, RNF7, CYP39A1, ACTN2, HSD11B2,
FXYD7, XPNPEP3, MPPED2, SYN3, HMGB2, AKR1D1, SULT4A1, MYL6, CFAP20, APOF, EIF2B3, PARK7, RTN2, SCN11A, GLS2, LLGL2, TMEM35A, PSMD5, CALCB, GAS6, VNN1, GALR3, HRH4, DMPK, BCHE

Decreased expression (183):
SLC37A1, IER3, ME3, BHLHE41, HKDC1, ZNF334, SINHCAF, AP1G2, CREB5, SHC3, BAZ2B, TNIK, TSEN2, FBRS, C1orf56, CCN3, IRAK1, EFEMP1, PHLPP1, SMS, LINC01565, CDS2, BHLHE40, SHLD2, PLXNB1,
TMEM135, GCNT3, PAQR4, NEIL1, CCL22, NUDT4, LY75, AGFG1, TTC9, PEX10, MAP3K8, PKD2, SMAD7, IGF1R, LRP8, PRSS22, ABCC1, ZNF117, KYNU, ACVR2B, PADI1, ABCC3, NCF2, PPP3CC, SKI,
GPRC5B, NSMAF, FHIP2B, TRPC1, LAMB3, MAK, FOXC1, JADE2, SLC12A8, ZNF37BP, PFAS, DDRGK1, CTPS2, MYC, KCNK1, IRS1, SUMO3, SMARCA4, PUDP, SGSM2, INPP4B, GSTP1, LZTS3, TLK1, WEE1,
PRKDC, WDR43, COMMD4, TRIB1, SMAD2, NOP14, CEP68, SULT2B1, MLLT10, OR7E14P, SYNJ2, OSGIN2, ZNF208, SGPL1, LTBP2, SCEL, SLC30A9, TRAF3, TLCD3A, ZNF43, DNAJB12, RRAS2, NPY, DEAF1, ABCC4,
ENC1, SLC6A6, ANKRD1, EPOR, BMAL2, ANXA3, TIMM9, PGLS, RBM47, AHNAK2, MAP4K3, RASGRP1, RPL23AP32, SLC7A1, EPM2A, GRK4, CCL15, MSANTD2, B3GNT4, CPLANE1, SULT1C2, MYH10, DUSP4, DHRS12, SLC38A6,
MTMR2, SLC4A7, JRKL, IPCEF1, PABPC3, GSDME, TP53, KHNYN, TNFRSF9, IRF5, SMAD3, CRIM1, RNF220, SCMH1, PRKD3, MUC5AC, HIF1A, STS, RPH3AL, H2AJ, RBM17, MOCS1, WDR6, SPART, FAM124B,
ZNF85, GPR143, TRIP10, ARAP3, ZNF33B, TNFRSF14, MAN2C1, PRDM1, PTDSS2, PGD, LDHB, IPO5, SLC67A1, NUP210, NPEPPS, DENND3, DBNDD1, LINC01963, WSCD1, SMG5, SDR39U1, SCARA3, UNC45A, METTL25B, GPRC5A,
RABGGTA, CAMSAP1, CAMK1, RAB11FIP3, TBC1D16, HDHD3, RRAGD, SRPX2
